Organism: Homo sapiens
Source: Enrichr library LINCS L1000 Chem Pert
Set type: genes differentially expressed after treatment with a drug or compound
Resource: https://clue.io/

Up-regulated or higher (100):
NR2E3, TCERG1, EI24, CEP72, ST3GAL6, AAGAB, PMPCA, CCL25, EMX1, CA14, ITGB3, CHN2, PTPN21, DYRK1B, MIR9-1HG, KDM4B, C2CD5, PCGF2, PNLIPRP2, CRYGA, EDA, KCNH6, ADH5, DBH, CRYGB,
CARMIL1, MAIP1, DCAF10, CDHR1, TRIM13, ADRA1A, SNCA, HSD17B11, IL6ST, GREM2, ASRGL1, PAX4, C11orf71, GULP1, PMP22, CCDC59, ATP8A1, ZWINT, PRCP, APEH, CYP3A43, IL16, MAP2K2, GJB3, ABCE1,
KAT8, IL22RA1, KRT10, BTF3P11, FBXL12, CRYGC, TBC1D1, IL17RC, ZXDB, LILRB3, MIA2, HFE, CPD, UNC93B1, ARID4B, PLCE1, SLC5A6, CPED1, MVB12B, STX1A, CEP76, IGF1R, UBQLN2, DYNC2LI1, NR2F6,
CAPN10, BAZ2A, NPBWR2, TNK2, RARB, CHD8, GLUL, B3GALT4, MFNG, CTF1, GRID2, ATP2B1, ZXDC, ERBB3, EPS8, REX1BD, B9D2, SLC27A3, NRP2, ERLIN1, JUN, KCNQ2, LAP3, NBR1, ADCY2

Down-regulated or lower (51):
ATP8B2, ARHGAP19, FBXO21, KCNK7, CIB2, CDC45, ATP5MG, STK38, ATP6V0E1, LHCGR, HADHA, CYLD, DTNB, ZNF586, MYDGF, AOX1, RFX5, COL18A1, ALDH9A1, FEZ2, RECK, DCUN1D4, EXOC3, BHMT2, PGAM1,
HSPA13, HCG4B, GFRA2, MAPKAPK2, EED, PHGDH, AGPAT4, ARHGAP22, MPP3, TP53BP1, RASGRF1, BABAM2, NUS1P3, ASMT, ALDOA, NTRK2, FAM120A, CTNNA1, ACTL7A, CLEC1B, APLNR, ERC2-IT1, KLHL21, BMP7, ARID3B,
MLLT11

Gene list: CPC006 HCT116 6H-dg-041-40.0
